Experiment: PPARG OE MOUSE GSE10192 CREEDSID GENE 2732 UP
Species: Mus musculus (genes given as human orthologs)
Database: ChEA3 benchmark signatures
Content: genes that go up after a single transcription factor is knocked out, knocked down or overexpressed (GEO study)

Genes (137):
GPR162, LRG1, PTN, PLIN4, CISD3, NUPR1, TNFRSF21, FRZB, FMO1, CDO1, SORCS2, GM2A, ACADM, SLC22A2, SPARCL1, ORM1, ANGPT1, CCN5, SORBS1, BIRC5, HRCT1, GGT5, COX8C, PLAAT3, FGFRL1,
VSTM4, EMC2, LTBP2, IGFBP4, CFAP46, CIRBP, CAPN6, EPAS1, NIPSNAP1, PLEKHN1, CKS2, TMEM37, CAVIN2, GPM6B, HP, GPX8, OMG, CCN3, CLU, IFNGR1, MGST3, CRLF1, PLK1, GDA, WFDC12,
GAS2, FXYD1, CDC20, ADGRF5, RSPO3, SULF2, IL15, MCTS1, LAGE3, KIF20A, VEGFC, DIO3OS, COA3, FAM124A, ARL6IP1, CXCL12, HSPB6, RAMP2, ENPEP, LPL, SULT1A1, ADCY7, RTN4RL1, SNED1, EHD3,
CDC42EP2, CCNB2, YWHAZ, FKBP6, GGH, ABI3BP, RAB9A, NAT8, CD24, SASH1, PRSS12, EFEMP2, PTGS1, MGST2, NAALAD2, PCOLCE2, THBS2, IL7, OTOR, ADH1A, CHST7, TLCD2, TSPO, GALNT16, AGT,
P3H2, TMEM86A, TUBA1C, TAGLN, DPEP1, SFRP1, RAG2, ADIPOQ, GLUL, PDE3B, MFAP5, UBE2C, VCAM1, AOC3, MATN2, TNFSF11, DHRS3, CEBPA, RGS4, SBSN, MRPS6, PLEKHG6, KNG1, LRRN3, TSPAN12,
NRN1, G0S2, IL1RN, OCIAD2, AMY1A, RGCC, STEAP4, PLPP3, PLOD3, DUSP22, RARRES2, RSPO2
